Organism: Homo sapiens
Source: Harmonizome dataset Tahoe Therapeutics Tahoe 100M Perturbation Atlas
Set type: drug perturbation
Association: gene-drug perturbation associations by differential expression of gene following drug perturbation
Measurement: gene expression by RNA-seq

Increased expression (100):
- PTGS2 (prostaglandin-endoperoxide synthase 2)
- P4HA1 (prolyl 4-hydroxylase subunit alpha 1)
- COPA (coat protein complex I subunit alpha)
- GOLGA4 (golgin A4)
- TXNIP (thioredoxin interacting protein)
- PLOD2 (procollagen-lysine,2-oxoglutarate 5-dioxygenase 2)
- ITGA2 (integrin subunit alpha 2)
- SUCO (SUN domain containing ossification factor)
- NAMPT (nicotinamide phosphoribosyltransferase)
- AKAP9 (A-kinase anchoring protein 9)
- AHR (aryl hydrocarbon receptor)
- SEC23A (SEC23 homolog A, COPII component)
- ACBD3 (acyl-CoA binding domain containing 3)
- UBR5 (ubiquitin protein ligase E3 component n-recognin 5)
- OGA (O-GlcNAcase)
- COG5 (component of oligomeric golgi complex 5)
- LIFR (LIF receptor subunit alpha)
- TTC3 (tetratricopeptide repeat domain 3)
- ERRFI1 (ERBB receptor feedback inhibitor 1)
- ASH1L (ASH1 like histone lysine methyltransferase)
- TENT2 (terminal nucleotidyltransferase 2)
- TPR (translocated promoter region, nuclear basket protein)
- COG6 (component of oligomeric golgi complex 6)
- GPCPD1 (glycerophosphocholine phosphodiesterase 1)
- DOCK5 (dedicator of cytokinesis 5)
- RO60 (Ro60, Y RNA binding protein)
- APLP2 (amyloid beta precursor like protein 2)
- ARHGAP5 (Rho GTPase activating protein 5)
- WAC (WW domain containing adaptor with coiled-coil)
- AFF1 (ALF transcription elongation factor 1)
- ATP2B4 (ATPase plasma membrane Ca2+ transporting 4)
- CTNNB1 (catenin beta 1)
- PRRC2C (proline rich coiled-coil 2C)
- ANKRD28 (ankyrin repeat domain 28)
- SMOX (spermine oxidase)
- SEC24A (SEC24 homolog A, COPII component)
- PNISR (PNN interacting serine and arginine rich protein)
- CRIM1 (cysteine rich transmembrane BMP regulator 1)
- ZFC3H1 (zinc finger C3H1-type containing)
- NIPBL (NIPBL cohesin loading factor)
- SOS1 (SOS Ras/Rac guanine nucleotide exchange factor 1)
- MCTP2 (multiple C2 and transmembrane domain containing 2)
- AP3B1 (adaptor related protein complex 3 subunit beta 1)
- ZC3H11A (zinc finger CCCH-type containing 11A)
- KDM2A (lysine demethylase 2A)
- WDR26 (WD repeat domain 26)
- LCORL (ligand dependent nuclear receptor corepressor like)
- PELI1 (pellino E3 ubiquitin protein ligase 1)
- RAB18 (RAB18, member RAS oncogene family)
- DUSP5 (dual specificity phosphatase 5)
- CTBP2 (C-terminal binding protein 2)
- THOC2 (THO complex subunit 2)
- DENND5B (DENN domain containing 5B)
- CSNK1A1 (casein kinase 1 alpha 1)
- GOLT1B (golgi transport 1B)
- UBE2H (ubiquitin conjugating enzyme E2 H)
- ARID4B (AT-rich interaction domain 4B)
- YTHDC1 (YTH N6-methyladenosine RNA binding protein C1)
- EREG (epiregulin)
- PJA2 (praja ring finger ubiquitin ligase 2)
- PICALM (phosphatidylinositol binding clathrin assembly protein)
- CDC27 (cell division cycle 27)
- KDM3A (lysine demethylase 3A)
- HSP90AB1 (heat shock protein 90 alpha family class B member 1)
- RICTOR (RPTOR independent companion of MTOR complex 2)
- WDR45B (WD repeat domain 45B)
- RERE (arginine-glutamic acid dipeptide repeats)
- OSMR (oncostatin M receptor)
- MNAT1 (MNAT1 component of CDK activating kinase)
- ESYT2 (extended synaptotagmin 2)
- MAP3K9 (mitogen-activated protein kinase kinase kinase 9)
- ETNK1 (ethanolamine kinase 1)
- MKLN1 (muskelin 1)
- LRBA (LPS responsive beige-like anchor protein)
- PSME4 (proteasome activator subunit 4)
- KMT2E (lysine methyltransferase 2E (inactive))
- LAMC1 (laminin subunit gamma 1)
- ZNF638 (zinc finger protein 638)
- SFXN1 (sideroflexin 1)
- NRIP1 (nuclear receptor interacting protein 1)
- CHD1 (chromodomain helicase DNA binding protein 1)
- TNKS (tankyrase)
- SEC31A (SEC31 homolog A, COPII component)
- ITCH (itchy E3 ubiquitin protein ligase)
- NPM1 (nucleophosmin 1)
- ELF2 (E74 like ETS transcription factor 2)
- CREBRF (CREB3 regulatory factor)
- SBNO1 (strawberry notch homolog 1)
- TMF1 (TATA element modulatory factor 1)
- USP53 (ubiquitin specific peptidase 53)
- SF3B1 (splicing factor 3b subunit 1)
- EPN2 (epsin 2)
- RBM25 (RNA binding motif protein 25)
- MATR3 (matrin 3)
- MAP2K4 (mitogen-activated protein kinase kinase 4)
- PPP1CB (protein phosphatase 1 catalytic subunit beta)
- KDM5B (lysine demethylase 5B)
- ELF3 (E74 like ETS transcription factor 3)
- CD109 (CD109 molecule)
- MBNL1 (muscleblind like splicing regulator 1)

Decreased expression (100):
- FN1 (fibronectin 1)
- NRG1 (neuregulin 1)
- TMSB10 (thymosin beta 10)
- CXCL8 (C-X-C motif chemokine ligand 8)
- PTMA (prothymosin alpha)
- HSP90AA1 (heat shock protein 90 alpha family class A member 1)
- IFI27 (interferon alpha inducible protein 27)
- HMGA2 (high mobility group AT-hook 2)
- MT2A (metallothionein 2A)
- HLA-B (major histocompatibility complex, class I, B)
- VIM (vimentin)
- FTH1 (ferritin heavy chain 1)
- RPL35A (ribosomal protein L35a)
- ASPH (aspartate beta-hydroxylase)
- S100A6 (S100 calcium binding protein A6)
- MAP1B (microtubule associated protein 1B)
- HMGA1 (high mobility group AT-hook 1)
- POTEF (POTE ankyrin domain family member F)
- CYP1B1 (cytochrome P450 family 1 subfamily B member 1)
- S100A10 (S100 calcium binding protein A10)
- FTL (ferritin light chain)
- ACTG1 (actin gamma 1)
- KLHL5 (kelch like family member 5)
- KCNQ5 (potassium voltage-gated channel subfamily Q member 5)
- ZC3HAV1 (zinc finger CCCH-type containing, antiviral 1)
- RPL26 (ribosomal protein L26)
- RPS6 (ribosomal protein S6)
- RPL23 (ribosomal protein L23)
- KCNMA1 (potassium calcium-activated channel subfamily M alpha 1)
- SOX4 (SRY-box transcription factor 4)
- LMNA (lamin A/C)
- GRB10 (growth factor receptor bound protein 10)
- B2M (beta-2-microglobulin)
- RPL9 (ribosomal protein L9)
- SQSTM1 (sequestosome 1)
- P4HB (prolyl 4-hydroxylase subunit beta)
- IER3 (immediate early response 3)
- TPT1 (tumor protein, translationally-controlled 1)
- RPS24 (ribosomal protein S24)
- RPL12 (ribosomal protein L12)
- DCBLD2 (discoidin, CUB and LCCL domain containing 2)
- PTK2 (protein tyrosine kinase 2)
- LOC102724023 (glutamine amidotransferase class 1 domain containing 3B)
- TFPI2 (tissue factor pathway inhibitor 2)
- ZFP36L1 (ZFP36 like 1 zinc finger CCCH-type)
- IFI6 (interferon alpha inducible protein 6)
- STC2 (stanniocalcin 2)
- TRIO (trio Rho guanine nucleotide exchange factor)
- RPS19 (ribosomal protein S19)
- TPI1 (triosephosphate isomerase 1)
- ANKRD11 (ankyrin repeat domain 11)
- RPL37 (ribosomal protein L37)
- MARCKS (myristoylated alanine rich protein kinase C substrate)
- RPL31 (ribosomal protein L31)
- PHLDA1 (pleckstrin homology like domain family A member 1)
- IFI16 (interferon gamma inducible protein 16)
- RNF213 (ring finger protein 213)
- SERPINE2 (serpin family E member 2)
- RPL38 (ribosomal protein L38)
- NTN4 (netrin 4)
- EGR1 (early growth response 1)
- UQCRB (ubiquinol-cytochrome c reductase binding protein)
- LRMDA (leucine rich melanocyte differentiation associated)
- SOX5 (SRY-box transcription factor 5)
- NRP1 (neuropilin 1)
- RPS8 (ribosomal protein S8)
- PSMD14 (proteasome 26S subunit, non-ATPase 14)
- CAPN2 (calpain 2)
- TPM4 (tropomyosin 4)
- IMMP2L (inner mitochondrial membrane peptidase subunit 2)
- RPL37A (ribosomal protein L37a)
- SYT1 (synaptotagmin 1)
- RPS21 (ribosomal protein S21)
- RPS27 (ribosomal protein S27)
- RPL34 (ribosomal protein L34)
- LY6E (lymphocyte antigen 6 family member E)
- MKI67 (marker of proliferation Ki-67)
- NUCKS1 (nuclear casein kinase and cyclin dependent kinase substrate 1)
- TMSB4X (thymosin beta 4 X-linked)
- IFI44L (interferon induced protein 44 like)
- PSMA7 (proteasome 20S subunit alpha 7)
- RPLP2 (ribosomal protein lateral stalk subunit P2)
- SLC35F3 (solute carrier family 35 member F3)
- MRPS6 (mitochondrial ribosomal protein S6)
- RPS25 (ribosomal protein S25)
- MX2 (MX dynamin like GTPase 2)
- HLA-A (major histocompatibility complex, class I, A)
- LIMCH1 (LIM and calponin homology domains 1)
- CXCL1 (C-X-C motif chemokine ligand 1)
- HMGB1 (high mobility group box 1)
- TENM4 (teneurin transmembrane protein 4)
- OXR1 (oxidation resistance 1)
- WSB1 (WD repeat and SOCS box containing 1)
- RPS23 (ribosomal protein S23)
- GNB1 (G protein subunit beta 1)
- RPS20 (ribosomal protein S20)
- TMEM156 (transmembrane protein 156)
- GPATCH2L (G-patch domain containing 2 like)
- STAT1 (signal transducer and activator of transcription 1)
- IFITM1 (interferon induced transmembrane protein 1)

Gene set: 5-Fluorouracil_SW 900
5-Fluorouracil perturbation in SW 900 cell line (Tahoe Therapeutics)
